# CPC006 HT29 24H-amiodarone hydrochloride-10.0

Organism: Homo sapiens
Source: Enrichr library LINCS L1000 Chem Pert
Set type: genes differentially expressed after treatment with a drug or compound
Resource: https://clue.io/

Up-regulated or higher (81):
- ABR (ABR activator of RhoGEF and GTPase)
- ACSF2 (acyl-CoA synthetase family member 2)
- ADCY3 (adenylate cyclase 3)
- ADCY9 (adenylate cyclase 9)
- ADH5 (alcohol dehydrogenase 5 (class III), chi polypeptide)
- AKR1C2 (aldo-keto reductase family 1 member C2)
- AKR1C3 (aldo-keto reductase family 1 member C3)
- AOX1 (aldehyde oxidase 1)
- APOE (apolipoprotein E)
- ARHGAP26 (Rho GTPase activating protein 26)
- ARHGAP33 (Rho GTPase activating protein 33)
- ASRGL1 (asparaginase and isoaspartyl peptidase 1)
- BRD3OS (BRD3 opposite strand)
- BTF3P11 (basic transcription factor 3 pseudogene 11)
- C2CD5 (C2 calcium dependent domain containing 5)
- C5 (complement C5)
- CACNA1D (calcium voltage-gated channel subunit alpha1 D)
- CACYBP (calcyclin binding protein)
- CAPN10 (calpain 10)
- CAPN9 (calpain 9)
- CASP6 (caspase 6)
- CBLL1 (Cbl proto-oncogene like 1)
- CCDC144A (coiled-coil domain containing 144A)
- CCL25 (C-C motif chemokine ligand 25)
- CDH3 (cadherin 3)
- CDHR1 (cadherin related family member 1)
- CDK4 (cyclin dependent kinase 4)
- CEP76 (centrosomal protein 76)
- CLCNKB (chloride voltage-gated channel Kb)
- CLPX (caseinolytic mitochondrial matrix peptidase chaperone subunit X)
- COIL (coilin)
- COL4A3 (collagen type IV alpha 3 chain)
- CRY2 (cryptochrome circadian regulator 2)
- CYP2E1 (cytochrome P450 family 2 subfamily E member 1)
- CYP2W1 (cytochrome P450 family 2 subfamily W member 1)
- DAP (death associated protein)
- DAPK1 (death associated protein kinase 1)
- DCAF10 (DDB1 and CUL4 associated factor 10)
- DCAF6 (DDB1 and CUL4 associated factor 6)
- DECR2 (2,4-dienoyl-CoA reductase 2)
- DHX38 (DEAH-box helicase 38)
- DNMT3L (DNA methyltransferase 3 like)
- DRD2 (dopamine receptor D2)
- DSG2 (desmoglein 2)
- DUSP22 (dual specificity phosphatase 22)
- DYNC1LI2 (dynein cytoplasmic 1 light intermediate chain 2)
- EBP (EBP cholestenol delta-isomerase)
- EDA (ectodysplasin A)
- ERLIN1 (ER lipid raft associated 1)
- FAM53C (family with sequence similarity 53 member C)
- FBXL6 (F-box and leucine rich repeat protein 6)
- GHR (growth hormone receptor)
- GRM4 (glutamate metabotropic receptor 4)
- GYS1 (glycogen synthase 1)
- HBB (hemoglobin subunit beta)
- HNRNPH2 (heterogeneous nuclear ribonucleoprotein H2)
- HUS1 (HUS1 checkpoint clamp component)
- ITGA8 (integrin subunit alpha 8)
- JUN (Jun proto-oncogene, AP-1 transcription factor subunit)
- LRCH1 (leucine rich repeats and calponin homology domain containing 1)
- MAIP1 (matrix AAA peptidase interacting protein 1)
- MAPKBP1 (mitogen-activated protein kinase binding protein 1)
- MARS1 (methionyl-tRNA synthetase 1)
- MPC2 (mitochondrial pyruvate carrier 2)
- NALF2 (NALCN channel auxiliary factor 2)
- NAXD (NAD(P)HX dehydratase)
- NHLRC2 (NHL repeat containing 2)
- NOTCH1 (notch receptor 1)
- PKP3 (plakophilin 3)
- PLS1 (plastin 1)
- PROS1 (protein S)
- PTK2B (protein tyrosine kinase 2 beta)
- RRP8 (ribosomal RNA processing 8)
- SMC1A (structural maintenance of chromosomes 1A)
- SNCA (synuclein alpha)
- SORBS3 (sorbin and SH3 domain containing 3)
- STX1A (syntaxin 1A)
- TRIM13 (tripartite motif containing 13)
- TRIM2 (tripartite motif containing 2)
- VWA7 (von Willebrand factor A domain containing 7)
- WIPI1 (WD repeat domain, phosphoinositide interacting 1)

Down-regulated or lower (78):
MAP2K7, FXYD3, MTA1, ARHGAP35, ARHGAP25, ANXA3, GPATCH3, ADCY1, GATA3, ALAD, COL5A1, AMH, DAXX, GNPDA1, GMIP, BBS4, CNIH1, ACTB, FAM215A, ARHGAP22, DTNA, CD47, OXCT1, ARHGEF2, GPX7,
ATP8B2, GRK3, DOT1L, AHNAK, PTPN21, ATP8B4, GCNT3, BDH2, ELP5, ATP5MJ, ARHGAP19, STAT5B, REEP4, PLCB3, ARL4C, DRAM1, IFNA2, ADAM3A, HAMP, ANKLE2, ABCD1, CDC123, ARNT, DSCC1, GTPBP4,
EED, ARF1, CD86, FGFR3, ESRRA, AURKA, TXNL4B, ARHGAP33, RPN1, CDC16, ARL1, HMGCS1, HOXA11, CMAS, CACNA1I, ATP6V1D, JMJD6, EN1, ALOX15B, CHD9, ASB1, CDKL5, CCL22, GFI1B, TIMM17B,
CTTN, NRIP3, CES3
